# TAAR6 knockdown 96h A375

Organism: Homo sapiens
Source: Enrichr library L1000 Kinase and GPCR Perturbations
Set type: genes differentially expressed after knockdown, knockout, mutation or overexpression of the named gene
Resource: https://clue.io/

Up-regulated or higher (300):
PIGL PRRG3 OCLM LIMK2 BMP3 PPIP5K1 FAM153A BMP10 TAS2R16 RRH IVD NPDC1 TPSAB1 KIF3B SIK1 PAX1 KCNQ3 LZTS3 LOXL3 SEMA6D ARHGEF15 KMT2D TMEM8B TCTN3 CHRNA1
UBE3A RPA4 DDX52 RUSC2 FAM182B AVP GRIA1 KCNA10 PTGES2 LRRC37BP1 RPL23AP53 TOB2 SERPINA1 SHH OR12D3 SLC25A10 SPATA2L AXIN1 CNNM2 OR2S2 TAF4B HPS6 HSPA4L B9D2 ZEB1
KLHL28 MLST8 NFKBIE MEPE RBPMS ADCYAP1R1 AP3B1 FZD3 PIDD1 EIF3A GRIN2A IFNA14 TRHR DDX43 SPRY4 CRHR2 MRPL46 INTS9 DHRS12 DIS3 SDF4 TNFRSF25 BFAR MR1 ARHGDIA
KIAA1654 ZNF221 RPS2 MASP2 PGPEP1 AOC2 KLHL18 B3GAT3 CBLIF MBD1 NFYA ZNF217 CYTH4 KRT33A MAGI2 COPS2 MGC2889 HHIPL2 HUWE1 FN3K GP6 MUL1 MAP7D3 MYG1 PAK4
KCNJ14 HR44 IPPK CXXC4 RPL5 KLHDC8A SQOR URB2 RPS6KA6 ZC3H14 ADAMTS6 SLC9A3 GAD2 LHCGR HDC PA2G4 RGS12 TCAF1 MCPH1 ZNF696 NOC2L RHOH EBLN2 NLGN1 LCOR
BICD2 MST1L VAX2 CUEDC1 RAP1GAP DTNA DIPK2B VPS53 ETV3 GPX5 LRP1B MRC2 LATS1 MUC7 OXLD1 AP5Z1 TMEM183A MBNL3 SLC13A4 KLHL12 MKRN2 MRM3 KDM4A NYX CDON
F7 GRIA4 DNAJC4 DDX42 LHX3 PRKCE CD244 GIT2 GPR3 NDRG1 ZNF287 DGCR5 SLC2A4 MBD2 APEX1 NBR2 S1PR2 MRNIP GFM1 JMJD6 AKT2 MAST2 PPARG ATP4A DPP6
MGC2752 TAF7L CYP2F1 CDCA4 FAM120C TBL3 SIGLEC8 IBTK EDEM2 FBXL15 SCAP LOC157627 DCAF4 SLC12A4 GDF11 MFAP5 ELP5 NUP188 VPS13D NRXN3 HOXA7 SCN8A SYNM PGS1 ULK4
EHD4 TSPYL2 RIMS2 TBKBP1 LRP3 ERLIN2 TMCO6 VAV2 SOX10 LOC100131825 CTAGE1 GNA11 TNK1 ZBTB40 MYO9B ACRV1 BCL7A FAM124B DUT WRAP53 FLJ11292 RASGRP2 COLEC12 KCNJ9 SNAPC4
MGAT5 NCOR1 ACTR5 TTLL5 LILRA2 MPP2 CHD7 PPP4R4 C8ORF60 DNAJC15 KCNJ10 MNAT1 RPS24 PLA2G10 FZD10 PTMA KDSR RUVBL2 H3C6 SSTR1 RCVRN KDM2A LGI2 MYC PREX2
ZSWIM1 SNRPD2 SEZ6L MAP1A DET1 VPS50 KRT75 TMED9 MAPK4 SIGLEC5 CELF1 ZNF202 DYNC2I1 ZNF3 CADM3 CHRNE XCR1 PUM1 TIMM50 NOP16 SLC12A6 LOC79999 RAD52 RPL7 CENPB
BLTP2 MAB21L2 BAIAP2L2 PGLYRP4 UPF3A DNAH2 KEL CTNND2 GOSR1 HYDIN SEC14L3 NEUROG1 IL21 IL33R SOHLH2 ADCY9 DISC1 GOT1 ACR PACC1 TF RPL23A TUBGCP4 PGAP2 KCNC1

Down-regulated or lower (300):
AAAS, ACAT2, ACBD3, ACTN3, ADAM7, ADGRE2, ADGRF1, AHCYL1, AIF1, AKT3, ANK1, ANKMY1, ANKRA2, APOBEC1, APPBP2, APTX, ARAP1, ARHGEF38, ARL8B, ASCC2, ASF1B, ASPM, ASTN1, ATP5F1C, ATP5MF,
ATXN7L1, BAZ2A, BCL7B, BET1, BLTP3B, BTD, C1QB, CACNA1E, CALCB, CARD10, CARD9, CARHSP1, CASP8, CCDC28B, CCDC85B, CCND3, CCNH, CD180, CDK13, CDK2AP1, CDKN2D, CEBPA, CEMIP, CEP68, CEPT1,
CFAP70, CHMP1A, CHMP5, CLASP1, CLDN1, CLEC11A, CLOCK, CLTB, CMPK1, COA1, COG2, COL14A1, COPS4, COX8A, CRIPT, CRISPLD2, CRTAP, CSN2, CTDSPL, CTSL, CUL5, CUL7, CUZD1, CYCS, CYP3A4,
DAAM1, DEGS1, DLEU2, DLK1, DNAJB12, DNM1, DPH5, DRG2, DSG2, DSTYK, DVL3, DYNC1LI1, ELOVL1, EMC3, EMD, ENTPD7, ESPL1, ESRP2, ETAA1, EXOG, FAM131A, FAM168A, FAM186A, FGF23, FKBP15,
FLT3LG, FOLR2, FRS2, FTH1, FZR1, GAPVD1, GATAD1, GLMN, GMEB1, GOLGA2, GOLGA2P5, GPR153, GPR25, GRK6, GSTM2, GZMH, H1-1, HERC3, HLA-E, HMGB1, HOXB3, HTR7P1, IDH3B, IGHD, IQCB1,
IQSEC3, ITGA7, JAK2, JRKL, KCNC2, KDM8, KIF22, KLF12, KLHDC2, KLHL23, KLHL7, KLHL9, KLK13, KLRK1, KMO, KPTN, KRT37, LEF1, LFNG, LILRB4, LIMS1, LMTK2, LOC100129648, LRP10, LRRFIP2,
LYN, LYSET, MAFK, MAN1A2, MAP2K4, MAP6D1, MAPK1, MAPK8IP3, MED14, MELTF, MGAT4C, MGST2, MINAR1, MIR622, MKLN1, MOB1A, MOXD1, MPZL2, MTHFR, MTNR1B, MTUS1, MYOD1, NCAPD2, NCAPD3, NDRG4,
NDUFAF5, NDUFS7, NECTIN1, NEK2, NEU2, NKX6-1, NOL6, NPEPPS, NR2F1, NRF1, OGFR, OR12D2, OR7E47P, OSBPL10, PADI3, PCCB, PDE4D, PEX3, PGRMC1, PIGC, PIGK, PIK3CA, PKD1P1, PLSCR2, PNLIP,
POFUT2, POLR2K, POM121, PPIA, PPP1R12A, PPP5C, PRKCA, PROSER1, PRR14L, PSMB9, RALGDS, RAP1A, RBBP9, RBP3, RDH8, RECK, REEP5, RFC2, RFPL2, RHD, RHOQ, RIMS3, RNF111, ROM1, RORA,
RPL32, RPL41, RPS18, RPS6KB1, RRS1, RSRC1, SARS2, SBNO2, SCCPDH, SCNN1G, SCRN1, SCUBE3, SDHB, SEC31B, SENP5, SFSWAP, SH3TC2, SHB, SLC11A1, SLC14A2, SLC25A14, SLC26A1, SLC31A1, SLC35B1, SLC6A2,
SMG7, SNRNP35, SNRPD3, SPTBN4, SREBF2, SSR1, SSX7, STAM, STUB1, STX11, TASP1, TBX4, TECPR2, TEDAR, THAP3, THRA, TIMCC, TIMM10B, TM9SF3, TMEM39B, TMEM50A, TNFRSF11B, TNFSF9, TNNI3K, TOM1,
TOP3A, TPGS2, TRBC2, TSR2, TTLL3, TTTY15, TUBA1A, TVP23B, USO1, USP24, VAMP4, VOPP1, VPS26C, WAS, WRAP73, YTHDC2, ZBP1, ZBTB7B, ZDHHC17, ZNF480, ZNF484, ZNF79, ZNRF4, ZSWIM8, ZZEF1
